Set: Fmr1 KD mouse GSE47150 sample 360
Species: Mus musculus
Database: Enrichr library Gene Perturbations from GEO
Study: GSE47150
Set type: genes differentially expressed after knockdown, knockout, mutation or overexpression of the named gene
Resource: http://www.ncbi.nlm.nih.gov/geo/

Up-regulated or higher (328):
Tubb2a, Bex3, Rps24, Rpl13, Chchd2, Rpsa, Eif5a, Ppp2r1a, Nars1, Ndufa12, Rpl9, Bsg, Rtn1, Ly6h, Fam81a, Tmsb4x, Rps23, Bnip3, Gpi1, Mif, Rpl39-ps1, Pfkm, Gap43, Dner, Gm5526,
LOC100503055, Rplp0, Cox5a, Arpc2, Hmgb1, Chgb, Gm13363, Rpl36al, Rpl36a, Ctxn1, Nptn, Atp5f1a, Map1lc3a, App, Rps14, Atp6v1g2, Laptm4a, Tusc3, Gm10709, Cox6a1, Matr3, Dbi, Iqschfp, Mrfap1, Uqcrfs1, Scg2,
Nme1, Ndrg4, Rpl10a, Dynll1, Rps6-ps4, Vdac1, Syn1, Gpm6a, Rpl8, Rpl10, Gm9790, Mt3, Vcp, Morf4l1-ps1, Gm16374, Vdac3, Gm5805, Ywhaz, BC094435, Tmsb10, Dynll2, Gm10268, Atp6v0d1, LOC630855, Tspan7,
Fabp7, Nrep, Septin7, Acat2, Gm12508, Aldoc, Gm16409, Tuba1b, Gabarap, Rps27rt, H2ac23, Psmb7, Atp6v0e2, Atp5f1d, Gm12191, Ndufv3, Mpc1, Rps10, Psap, Csde1, Rplp2, Uqcrc1, Bex1, Myl6, Cfl1,
Mlf2, Snrpn, Atp5pf, LOC100503721, Rpl7a, Wasf1, Eef1a2, Vsnl1, Hint1, Pgam1, Calr, Mdh1, Enc1, Fth1, Eef1b2, Oxct1, Gm10335, LOC100048552, Pgrmc1, Rps21, Eef1a1, Tecr, Eid1, Cct6a, Tuba1a,
Sdhb, Ero1a, Rpl15, Scg3, Ndufa1, Actg1, Actb, Snap47, Rpl26, Tspyl4, Tma7, Itm2c, Uchl1, Gpm6b, Cd81, Uba52, Rpl18a, Hspd1, Rpl31-ps12, Slc3a2, Cox7a2, Tubb5, Dstn, Serinc1, Cox4i1,
Atp5mf, Oaz1-ps, Mdh2, Hsp90ab1, Pabpc1, Atp6v1a, GM19420, GM19558, Gde1, Rps3a1, Atp1b1, Ywhae, Acot7, Rps28, Rpl18, Pgk1, Rpl35, Ndufa13, Nckap1, Gm6788, Eef2, Tpi1, Amph, Hmgn2-ps1, Ptges3,
Rpl17-ps10, Ywhah, Ddn, Gapdh, Pcp4, Rps2, GM3601, Oaz1, Atp6v0c, Dpysl2, Rbbp7, Eif4a2, Septin5, Rpl4, Rps15, Snca, Ldha, H3f3b, LOC100044627, Gm8225, Ndufa3, Fez1, Tubb2a-ps2, Eno1b, Coxfa4,
Ptma, Rpl41, Ap2m1, Ywhab, Slc4a10, Atp5me, Nme2, Calm2, Cpe, Ctnnb1, Rps18-ps6, Crmp1, Nsmf, Psma2, Rps11, Serpine2, Thy1, Rheb, Rpl24, Pomp, Snap25, Ppia, Zbtb18, Rpl19, Rps20,
Gm10269, Ckb, Celf4, Rpl6, Atp6ap2, Nap1l5, Bex2, Atp5pd, Rpl11, Uqcrb, Aco2, Dnaja1, Gng3, Prnp, Atp5f1b, Rpl38, Ndufc1, Rpl3, Naca, Atp6ap1, Slc25a4, Cntn1, Uqcrh, Cox6b1, Rps7,
Swi5, Nnat, Chmp4b, Gm2710, Rps15a, Aldoa, Ldhb, Selenow, Sparcl1, Rpl23a, Vgf, Tubb2b, Rpl32, Stmn3, Rplp1, Higd2a, Cox5b, Ndfip1, Tsc22d1, Rps27a, Tspan3, Vdac2, Cst3, Gm4076, Stmn1,
Rps17, Rpl31-ps17, Akr1a1, Psmb4, Cox6c, Ywhaq, Pebp1, Rab3a, Rpl37rt, Mfge8, Ndufb5, Ndufa8, Olig1, Pkm, Morf4l2, Rps8, Basp1, Vti1b, Ubc, Hspa8, Tspan13, Aplp1, Hsbp1, Ubb-ps, Rpl23,
Cct5, Gpx4, Snx3, Rps16-ps2, Eif4a1, Apoe, Gnb2, Rps4x, Rps5, Vxn, Rpl28, Rps26, Atp5mc3, Stmn4, Olfm1, Rpl17-ps9, Rpl35a, Hsp90aa1, Rtn3, H3f5, Rpl13a, Morf4l1, Rpl37a, Uqcr11, Rps29,
Atp5pb, Gm13430

Down-regulated or lower (272):
Sec13 Npdc1 Lrp11 Tdrg1 Amy2a4 Smarcal1 Otud1 Inpp5a Ddx42 Tmem184b Olfml2a Mars1 Ypel5 Efl1 Hdac7 Ifi30 Tinf2 Myoz1 Pdia4 Nmur2 Hdac1 Zc3h18 Mrpl46 Mgat4b Sirt2
Mcpt4 Ang2 C1rb Rnase1 Ndufa2 Wdr38 Reg3b Coq2 Pitpna Vcpkmt Hba-x Fah Slc30a7 Klk1 Pvalb Rasa3 Hey1 Entpd2 Armcx2 Bbs5 Kif2c Cyp2d26 Lamp1 Idh3b Eno1
Robo4 Gchfr Tspyl5 Prelid3a Rev1 Ntsr1 Txk 1110038F14Rik Coro2b Zfp688 Cyp4a14 Slc44a2 Dnajc7 Olfml1 Itgb1bp1 Srpk1 Leng8 Xkr5 Mfap5 Ncapd2 Cnot8 Dusp6 Cela3b Rai2 Ulbp1
Nfe2l1 Eml3 Fkbp10 Allc Tnfrsf18 Fmo1 Mex3b Clu Ccnd3 Glmp Zfp750 Sp2 Ctbp1 Blvrb Rpl7l1 Fam149a Cyp4a10 Col6a1 Gpr61 Chn2 Tnp1 Tekt4 Pex11a Atcay Sftpb
Lyz1 Dhx35 Etv5 Krt1 Thap11 Sdc1 Popdc3 Oaf Adat3 Aldh3a2 Zc3h12a Carlr Lrrc19 Hmgb1l Prps1l3 Flcn Ticam1 Vamp8 Ms4a1 Mgst1 Ift70b Rab11fip5 Gstt3 Ccdc47 Oca2
Sec23b Rnaseh2c Grhl1 Sh3bp1 Slc4a2 Commd4 Mael Bhmt LOC100504120 Ap1b1 Sh2d3c Scpep1 Ntan1 Defa-rs10 Fabp5 Tpst2 Dppa5a Cdsn Lim2 Wdhd1 4930552P12Rik Ears2 Lrif1 Cyp2e1 Jpt2
Pls3 Iffo1 Bambi-ps1 Sf3b4 Lrrc74b Tuft1 Tlcd1 Hdac4 Tpsg1 Aars1 Slc9d1 Defa5 Ferry3 Mex3c 2210016L21Rik Ubqln3 Serpinf1 Cops8 Git1 Copg1 Sumo2 Nucb1 Map7d1 Nop2 Emg1
Sh3pxd2b Bloc1s1 Fau Matn2 S1pr3 Atf4 Gpc1 Pheta1 Hspb9 Ptp4a1 Spanxn4 BC055324 Nbeal2 Hps4 Tent5c Tmem14c Csprs Nr1h2 Pxdn LOC664787 Capn2 Snrpd1 Zfp217 Dcp2 Snrpd2
Rangrf Ube2a Ugt2b37 Maea Hes1 Nifk Fmc1 Polg2 Sav1 Rps6 Bzw2 Sft2d3 Ier5 Oas1h Rgcc Gm1965 Prss35 Csk Aars2 Pex13 Gamt Mtmr12 Sema4a St6galnac2 Kera
Ctif Nsmce4a Cdh1 Mrpl37 Asb6 Ahcy Ercc5 Chkb Serping1 Bach2 Tnfaip1 Ndufb3 Fkbp8 Myl12a Ebp Cse1l Zbed6 Tbc1d10c Garin2 Mapkapk3 Cenpi Smim7 Pon1 Ctrb1 4930442G15Rik
Dad1 Brinp1 Bgn Tmem175 Galt Cmas Cela1 Wrap53 Gga2 Hey2 Rdm1 E2f2 Slc25a15 Gm14226 Oxct2a Vps26a Wdr36 Faap24 Spg21 Rhox13 Zfp74 Abi3
